MGS331 C2c12 myotube palmitate treated v control GSE6766
Homo sapiens, Enrichr library SysMyo Muscle Gene Sets

Study: GSE6766
Set type: genes differentially expressed in disease samples or models against controls
Resource: http://sys-myo.rhcloud.com/

Up-regulated or higher (300):
GEM, JUNB, SWAP70, PTGS2, FOXC2, SERPINB2, EIF5, TCOF1, IER2, RASSF5, SC5D, FDFT1, BC027231, CTH, SEC61A1, PPP1R15A, NABP1, HSPA9, NOP58, PLK2, RGS16, NUCB2, BLVRB, MAFF, DDX39A,
TBPL1, HSD17B12, DERL1, GCLM, AMPD3, SMAD7, BC022687, ITGA5, TRIM35, LONP1, SERPINE1, EIF1AX, PLEK, CHKA, RRP12, SERPINB9G, UPP1, DENR, WDR43, FAM133B, CCDC117, DNAJB11, GSTA4, TNFRSF12A, MYC,
BTG2, MDN1, CCN1, CDR2, AEN, SLPI, MSMO1, CCDC86, S100A8, RBPJ, CAR6, ERRFI1, GDF15, BCAT2, PRR3, NFKBIB, CHAC1, SNORD14E, ADM, NFXL1, SEL1L, SMN1, PDIA6, DDX21, TGIF1,
NPM3-PS1, VASN, EHD1, EGR4, VPS37B, STC2, RBM19, VEGFA, PDK4, HSPH1, ADH7, GRWD1, RRP15, CALR, SRFBP1, NR2C2AP, CLCF1, CXCL1, YRDC, UBE2F, TMEM39A, JMJD6, YARS1, RAP1B, SESN2,
NOC2L, SLC22A4, SRPRB, SLC19A2, ZBTB21, NIFK, LRRC59, WSB1, HMGCS1, LCN2, TXNRD1, TNFAIP3, GNA12, THBD, PWP2, PSME3, TRAF1, PRG4, ATF6, HSP90B1, ASNS, SHMT2, SLC27A1, TSR1, HYOU1,
EGR1, DNAJB4, RASSF1, NHP2, PDIA3, PHLDA1, HSPA1B, ZC3H7A, INHBA, DPH5, SLC25A33, RSBN1, SLC7A5, GAS5, MAPK6, GBE1, TAF1D, NFIL3, YWHAG, ATF4, DDIT4, SNHG5, LSS, SLC20A1, NSUN2,
PLK3, COL5A3, 1810011O10RIK, SLC3A2, MYBBP1A, NDRG1, JUN, MT2A, GNL3, DNAJC3, HERPUD1, TRDC, DUSP6, EEA1, GPR137B, CCNL1, MAGT1, SERP1, TAF1A, TMED5, HILPDA, SNHG1, NUDCD1, ZFP131, LIF,
PLAUR, PRDX1, ANGPTL4, SLC7A11, FKBP11, HMOX1, IER3, EPHA2, BPNT1, MANF, RRP9, MTMR10, ZWINT, HSPA1A, GADD45B, ATP6V1H, AK4, HOXA11, NGF, PRDX6, QTRT2, MT1, PLIN2, CH25H, HOXA1,
NARS1, SLC35B1, ABCC1, NOCT, PSPH, SIAH2, PVT1, SPCS2, ZFAND2A, RUSC2, ASCC2, PROCR, ACOT7, GABPB1, PIGA, SMNDC1, FTSJ3, DDIT3, RABGGTB, WARS1, GDNF, TRIM16, BCAT1, SDF2L1, RUVBL2,
SARS1, CRELD2, RCC1, FXYD5, SRXN1, DIS3, CCL4, HK2, REM1, EREG, PDIA4, HMGA2, EEF1E1, FOS, SNHG6, TPSAB1, CD44, NOLC1, DNAJB1, PTBP1, IFRD1, GSTA2, IFRD2, EGR2, AREG,
PGD, SQLE, CSF1, HBEGF, ZFP36, BAG3, GOT1, FOSL1, NOC3L, TRIB3, MMP13, GTPBP4, RAB20, SLC2A1, ATF3, SEC23B, LPIN3, SYVN1, TNFAIP2, ABCB1B, IL6, SPRR2H, KLF6, HGH1, NFKBIA,
MRPS6, SRSF2, MDM2, DNAJB9, HSPA5, KCNK2, CSF2, HID1, STK40, SMYD5, CTTNBP2NL, SELENOS, ERO1A, LUC7L, SQSTM1, PPAN, NUCLEOLIN, PIM3, SH3BP2, ORMDL2, LDLR, TES, MVD, PVR, C230081A13RIK
